Organism: Homo sapiens
Source: Enrichr library RNAseq Automatic GEO Signatures Human
Set type: genes differentially expressed between conditions of a GEO RNA-seq study

Up-regulated or higher (250):
IFIT3, LILRA5, SIGLEC14, IFI6, SMCHD1, MYO5A, CCL8, SEC24D, NT5C3A, HELZ2, CCR1, RALB, CYB5R4, ATP6V1F, TMEM123, HMOX1, CNP, EMP1, CDC73, FTL, CLIC1, CTSL, FBXO39, ZNF622, HOMER3,
SNX6, SP110, EEPD1, SPNS1, DMXL2, PARP14, USP15, SDCBP, FNIP2, C6orf62, ZNG1B, TLR4, COXFA4L3, LAP3, ANXA5, TPM3, RIN2, MLKL, FLOT1, IRF9, IFITM1, JUP, XAF1, RAB1A, LMO2,
MX1, CTNNA1, ADAM9, GTF2F1, TDRD7, KLF6, ARL8A, ZCCHC2, CD2AP, GTPBP2, IFITM2, SP100, ADM, AZI2, MORC3, IFIT5, IFITM3, BRCA2, GADD45GIP1, BAG1, LY6E, C5AR1, APP, NRBP1, MPP1,
ISG15, FSD1L, ACOT9, IFI16, PARP9, CPEB2, GNG5, SOAT1, TENT5A, DNAJA1, IFI44L, IER3, NID1, GNB4, ANXA2, RHEB, MX2, FFAR2, CIMAP1B, LGALS1, CHST7, PML, QKI, SAMD9, TBC1D2,
PSMA6, IRF7, MYD88, ACSL1, PLSCR2, APOBEC3A, IFI35, OAS2, OAS1, SGK1, CYSTM1, ABCD1, SIPA1L2, PRELID1, STARD3NL, STK33, CCL7, TRIM25, LGALS9, SSB, ARHGEF11, SQSTM1, HDX, PLEKHO2, ATF5,
NMI, SGTB, CD164, TRIM22, RP11-295K3.1, ADAR, MARCKS, MSR1, SSTR3, IL10, SCLT1, IFIH1, RNF13, B3GNT2, MAS1, TPD52L2, HPSE, PPP2R2A, OGFR, TYMP, CPNE2, IFI44, CST3, CD163, CXCL10,
RAB10, CTSB, P2RX4, RAB5C, PANX1, RTCB, LRRC59, HERC5, EPSTI1, CAPZA2, ZNFX1, CTNNBL1, CHMP5, PLSCR1, LILRB4, VAV3, ADIPOR1, RP11-466G12.3, LGMN, ESD, TNFSF13B, ISG20, ZDHHC4P1, SAT1, HK2,
UBE2S, MAFB, ATF3, IRF5, SPART, RP2, GMFB, DEGS1, ARL6IP6, TM9SF1, TNK2, EHD4, CMPK2, PCBP1, OAS3, TYROBP, PIK3AP1, PSMC1, SIGLEC1, RRAGC, TPRA1, RIT1, NAPA, SNX2, MYL12A,
PARP12, DUSP6, PNPT1, BRI3, RIGI, DHX58, MCOLN1, SLC25A24, GSTO1, CAMSAP2, IFI30, TRIM21, DTX3L, LHFPL2, TREX1, CD48, NOL7, PHF11, TOR1B, S100A11, IFIT2, PTGER2, PDIA5, N4BP1, MAFG,
HERC6, PLEKHM2, NT5C2, OASL, CLTA, TRIM36, SART1, SLC6A6, IFIT1, CMTR1, CKAP4, CD68, LILRB2, RNF31, HSH2D, PGAP1, TPH2, LYN, DDX60L, RSAD2, EIF2AK2, UNC93B1, ADA, STAT2, ATP6V1G1

Down-regulated or lower (250):
ABCA5, ABHD15, AC004381.6, AC011330.5, ACSS1, ACTR1B, ADAMTS10, ADGRG5, ADHFE1, ADRB2, AGAP4, AHDC1, AHI1, ALOX12B, AMPH, ANKRD42, ANKRD44, AP003068.18, AP4M1, APMAP, ARHGEF12, ARL4D, ARMCX4, ASF1B, ATL2,
ATP9A, AVIL, BBLN, BCL2L15, BLM, BRD3, BRI3BP, C1orf56, C2orf92, CACNB1, CAPN12, CBX7, CCDC57, CDC14B, CDHR1, CEP126, CEP78, CERS4, CHD1L, CHD3, CILK1, CLSTN3, COLGALT2, COQ10A, CORO2A,
CRAMP1, CREB3L4, CTAGE4, CTC1, CTPS2, CXorf65, CYB5A, CYB5D2, CYP2R1, DCAF8, DHRS11, DMPK, DNAH10, DNMT3A, DPH1, DPY19L2P2, DRC3, DUSP7, DYRK1B, DZIP3, EEF2K, EHD3, ELP1, EMSY, EPM2AIP1,
ERP27, F2R, FAAP100, FAM110C, FAM131B, FAM167B, FBXL20, FGFR2, GDPD5, GNG8, GOLGA6L4, GP1BA, GPATCH11, GPLD1, GPR174, GSPT2, GTF2IP4, HAUS5, HIBADH, HLCS, HOPX, HSPG2, HTRA2, HYI, IL27RA,
KCNK10, KIAA0753, KIF5A, KLLN, KLRK1, KMT2A, LASP1NB, LGR4, LLGL2, LRRC37A6P, LRTOMT, LTB4R2, MAGED1, MAPKBP1, MATK, MBTD1, MFGE8, MGAT5B, MIF4GD, MIR1199, MPZL2, MT-ATP6, MT-ATP8, MT-CO1, MT-CO2,
MT-CO3, MT-CYB, MT-ND1, MT-ND2, MT-ND3, MT-ND4, MT-ND4L, MT-ND5, MTATP6P1, MTCO1P12, MTRNR2L1, MTRNR2L12, MTRNR2L6, MTRNR2L8, MYO1A, MYOM1, MYRF, NATD1, NBPF3, NCKAP1, NDUFA10, NDUFAF7, NEO1, NKTR, NMUR1,
NR2C1, NSD2, NT5C3AP1, OSBPL3, PAXBP1, PCDH1, PCNT, PCOLCE, PDE7B, PDK2, PFKM, PGM5P2, PHF19, PHF21A, PHLDA3, PI16, PIK3C2B, PLGLB1, POGLUT1, POLM, PPIAL4G, PPP1R13B, PPP5C, PTGDR2, QRICH2,
RAB23, RAB37, RAD18, RBAK, RBP5, REXO1L1P, RNF207, RNF44, RP11-325O24.5, RP11-335G20.7, RP11-452D12.1, RP11-552F3.12, RPA1, RPS6KA3, S100PBP, SAMD10, SEMA4C, SEPTIN11, SH3GL1P3, SIGLEC17P, SIX5, SLC35D1, SLC40A1, SLC4A4, SLITRK5,
SORL1, SOX13, SPIRE2, SPOCD1, SRPK1, SRSF12, ST6GALNAC4, ST8SIA6, STAG3L2, STXBP1, SYNGR1, SYT11, TBC1D32, TBL1XR1, TGFB3, THBS3, THOC1, TMC8, TMCC2, TMED6, TMEM120B, TMEM91, TOP2B, TRIM45, TRIM52,
TRMT10B, TRPM6, TSSK3, TTC13, TTC16, TUBB4A, VPS13A, VWA8, WDR37, WDR62, WDTC1, WHAMMP2, WHAMMP3, YPEL3, ZDHHC18, ZFP90, ZGRF1, ZMAT3, ZNF19, ZNF286B, ZNF343, ZNF584, ZNF664, ZNF726, ZNF789

Set: Mild Enterovirus 71 Isolates GSE135964 1
Study: GSE135964
